Organism: Homo sapiens
Source: Harmonizome dataset CMAP Signatures of Differentially Expressed Genes for Small Molecules
Set type: small molecule perturbation
Association: gene-small molecule associations by differential expression of gene following small molecule perturbation
Measurement: gene expression by microarray

Increased expression (99):
- SULF1 (sulfatase 1)
- FBXW10B (F-box and WD repeat domain containing 10B)
- DST (dystonin)
- DNMT3A (DNA methyltransferase 3 alpha)
- RGS10 (regulator of G protein signaling 10)
- RAP1GAP (RAP1 GTPase activating protein)
- B4GALT1 (beta-1,4-galactosyltransferase 1)
- HLF (HLF transcription factor, PAR bZIP family member)
- H1-4 (H1.4 linker histone, cluster member)
- MMP9 (matrix metallopeptidase 9)
- PODNL1 (podocan like 1)
- NEK9 (NIMA related kinase 9)
- H4C3 (H4 clustered histone 3)
- CA5B (carbonic anhydrase 5B)
- PI4K2A (phosphatidylinositol 4-kinase type 2 alpha)
- RHCE (Rh blood group CcEe antigens)
- ITGB1 (integrin subunit beta 1)
- DPF1 (double PHD fingers 1)
- BEST2 (bestrophin 2)
- SNX13 (sorting nexin 13)
- PMCHL1 (pro-melanin concentrating hormone like 1 (pseudogene))
- ZNF362 (zinc finger protein 362)
- AP2B1 (adaptor related protein complex 2 subunit beta 1)
- AHNAK (AHNAK nucleoprotein)
- IL24 (interleukin 24)
- CREM (cAMP responsive element modulator)
- LDB2 (LIM domain binding 2)
- LRRK1 (leucine rich repeat kinase 1)
- UGT2B15 (UDP glucuronosyltransferase family 2 member B15)
- PLAAT2 (phospholipase A and acyltransferase 2)
- COL4A6 (collagen type IV alpha 6 chain)
- ESR1 (estrogen receptor 1)
- CTIF (cap binding complex dependent translation initiation factor)
- CCDC186 (coiled-coil domain containing 186)
- MAPK8IP3 (mitogen-activated protein kinase 8 interacting protein 3)
- SLC35F5 (solute carrier family 35 member F5)
- AP1S1 (adaptor related protein complex 1 subunit sigma 1)
- UCN (urocortin)
- PRB4 (proline rich protein BstNI subfamily 4)
- PTGIR (prostaglandin I2 receptor)
- CEACAM7 (CEA cell adhesion molecule 7)
- SLC25A37 (solute carrier family 25 member 37)
- UBA6 (ubiquitin like modifier activating enzyme 6)
- SAA3P (serum amyloid A3, pseudogene)
- PIP5K1A (phosphatidylinositol-4-phosphate 5-kinase type 1 alpha)
- ETV1 (ETS variant transcription factor 1)
- ITPR2 (inositol 1,4,5-trisphosphate receptor type 2)
- H1-3 (H1.3 linker histone, cluster member)
- FZR1 (fizzy and cell division cycle 20 related 1)
- KLRA1P (killer cell lectin like receptor A1, pseudogene)
- SDHB (succinate dehydrogenase complex iron sulfur subunit B)
- RAB6A (RAB6A, member RAS oncogene family)
- GJA9 (gap junction protein alpha 9)
- KCNC1 (potassium voltage-gated channel subfamily C member 1)
- PCM1 (pericentriolar material 1)
- BAX (BCL2 associated X, apoptosis regulator)
- PRKG2 (protein kinase cGMP-dependent 2)
- EMSY (EMSY transcriptional repressor, BRCA2 interacting)
- TFDP3 (transcription factor Dp family member 3)
- RUNX1 (RUNX family transcription factor 1)
- LOX (lysyl oxidase)
- TBX6 (T-box transcription factor 6)
- CEACAM5 (CEA cell adhesion molecule 5)
- ST3GAL5 (ST3 beta-galactoside alpha-2,3-sialyltransferase 5)
- MYCNOS (MYCN opposite strand)
- LRRC17 (leucine rich repeat containing 17)
- PDPR (pyruvate dehydrogenase phosphatase regulatory subunit)
- MYL4 (myosin light chain 4)
- RBMS2 (RNA binding motif single stranded interacting protein 2)
- GSPT1 (G1 to S phase transition 1)
- CTSZ (cathepsin Z)
- MC1R (melanocortin 1 receptor)
- QTGAL (queuosine-tRNA galactosyltransferase)
- NTNG1 (netrin G1)
- ATAD5 (ATPase family AAA domain containing 5)
- CCL16 (C-C motif chemokine ligand 16)
- TBKBP1 (TBK1 binding protein 1)
- REEP2 (receptor accessory protein 2)
- ABCC6 (ATP binding cassette subfamily C member 6)
- BBC3 (BCL2 binding component 3)
- LOC157562
- ITGB7 (integrin subunit beta 7)
- ABCC2 (ATP binding cassette subfamily C member 2)
- UBE2B (ubiquitin conjugating enzyme E2 B)
- ADAMTS5 (ADAM metallopeptidase with thrombospondin type 1 motif 5)
- CD248 (CD248 molecule)
- PPP3R1 (protein phosphatase 3 regulatory subunit B, alpha)
- PDGFRA (platelet derived growth factor receptor alpha)
- HHIPL2 (HHIP like 2)
- TTC38 (tetratricopeptide repeat domain 38)
- PNPLA2 (patatin like domain 2, triacylglycerol lipase)
- AKAP4 (A-kinase anchoring protein 4)
- TEF (TEF transcription factor, PAR bZIP family member)
- CAMKMT (calmodulin-lysine N-methyltransferase)
- MR1 (major histocompatibility complex, class I-related)
- SLC5A3 (solute carrier family 5 member 3)
- CDC42 (cell division cycle 42)
- EFCAB11 (EF-hand calcium binding domain 11)
- ODAD2 (outer dynein arm docking complex subunit 2)

Decreased expression (98):
LMCD1 PAIP2B RTL10 SNRPN HERC3 SLC43A1 PRICKLE3 ELP3 LRRC37A3 CDADC1 FKBP1B PITPNM1 CPZ FAM131B ABHD18 ABHD17B ZNF264 ELOVL4 TRIM45 FAT4 XRCC2 C1QTNF1 MYLK TIMM50 SH3BGR
C14orf93 FBRS NABP1 ALS2CL MVP MEIS1 SCML2 KLC2 NOL6 OPA3 DDX51 PRPH GLB1L PRRG4 ZNF205 IFIT3 LOC257152 MMRN2 HOXC8 ZNF721 TMSB15A FANCC RNF125 GUSBP3 TSC22D4
HOXC10 DBF4B VASH2 ZNF551 PRR7 RPL23AP32 DGCR11 CCNO AOC2 ISL1 TUBA3C P2RY6 ELSPBP1 MTHFS CFAP69 ZNF324 CDON DIXDC1 HP1BP3 VEZT ZNF329 CHST11 CIDEB TEP1 LONRF3
CEL ZNF611 CCNJL H2AJ CENPO ZNF652 SH3TC1 C10orf88 H4C1 GINS4 TRIM16 GIT1 ANP32A-IT1 SUZ12P1 BTBD8 MBL1P GREB1L PLEKHB1 DENND4C FAAP24 OSMR LHPP CES3

Gene set: N-acetylmuramic acid-4582
